# CTAGE4

Organism: Homo sapiens
Source: CM4AI KOLF21J CRISPRi Gene Perturbation Atlas, Harmonizome

Up-regulated genes (195):
ABCA6 ACKR5 ACOX2 ACTA1 ACVR2A ADAM20 ADAM29 ADRB1 AGT AHSG ALAS1 ANKRD30B APOBEC2 ARHGAP21 ARMS2 ARSI AZIN2 BBS5 BDKRB2 BEST2 BHLHA15 C10orf53 C10orf67 C9orf152 CABP7
CAMK2B CASQ2 CATSPER3 CCDC197 CCER2 CCR8 CD80 CDH17 CEP63 CFAP157 CFAP276 CIAPIN1 CKAP2L CLDN14 CLDN2 CLEC2A CNTN2 COPZ2 COX18 COX8C CROCC2 CSTB CXCL14 CXCR4 CYP3A4
DEFB109B DERL1 DGCR6 DQX1 EBF2 EDN1 EIF2S3B EIF3CL EIF4ENIF1 ELOVL3 EMP1 EMX2 EPCIP ETNPPL FAM107A FAM3D FBXO16 FBXO39 FGF4 FGF8 FLRT2 FMOD FOXRED2 GABRA6 GABRR2
GAD1 GCKR GDPD3 GIP GPR132 GPRASP3 GSC HDAC5 HILPDA HLF HMGCLL1 HOOK3 HRH1 ID1 IDI2 IFIH1 IFIT1B IFIT3 IL1B IL3 ING5 KASH5 KCNJ16 KCNQ1 KL
KLRF1 LITAFD LOC124903317 LRRC32 LRRC36 LRRIQ3 MAGIX MC1R MICOS10-NBL1 MLIP MOBP MOV10 MR1 MRGPRX3 MYL7 MYLK2 NDST4 NFILZ NKX6-2 NLRP9 NR6A1 NUTM2B OAZ1 OLFM4 OPTC
OR10H1 PADI4 PAX5 PCBD2 PCDHA13 PCDHAC2 PHF20L1 PHOX2A PLIN4 PLPP6 PLVAP POLR1G POU4F1 PRH2 PROX2 R3HDML RAMP3 RASSF6 RBM12 RFPL1 ROPN1L SAMD11 SBSN SCGB1A1 SCN10A
SELENOP SELL SFRP4 SH2D6 SHBG SLC22A16 SLC30A4 SLC35G5 SLC7A9 SLCO1B1 SMIM36 SPATA25 SPATA3 SPDYC SPEF1 SPOUT1 SPRR2F SULT1C4 SYNE1 TACSTD2 TBC1D8B TBX10 TCEA3 TDRKH TEKT1
TEKTIP1 TEX35 TMEM44 TMEM45B TMPRSS7 TNRC6A TREML1 TRPC7 TSHZ3 TSPAN1 TTBK1 TUBA3D VIPAS39 VSIG10L2 WEE2 ZC3H11A ZIC4 ZNF180 ZNF99 ZSWIM7
